CPC007 MCF7 6H-BRD-K88198340-10.0
Homo sapiens, Enrichr library LINCS L1000 Chem Pert

Set type: genes differentially expressed after treatment with a drug or compound
Resource: https://clue.io/

Up-regulated or higher (52):
- APC2 (APC regulator of Wnt signaling pathway 2)
- BBIP1 (BBSome interacting protein 1)
- HSP90B1 (heat shock protein 90 beta family member 1)
- MELK (maternal embryonic leucine zipper kinase)
- APOA1 (apolipoprotein A1)
- HSPH1 (heat shock protein family H (Hsp110) member 1)
- CRY2 (cryptochrome circadian regulator 2)
- BMAL1 (basic helix-loop-helix ARNT like 1)
- CD81 (CD81 molecule)
- GINS3 (GINS complex subunit 3)
- ACTL7A (actin like 7A)
- AASS (aminoadipate-semialdehyde synthase)
- AP3S2 (adaptor related protein complex 3 subunit sigma 2)
- LOC100170939
- CLN3 (CLN3 lysosomal/endosomal transmembrane protein, battenin)
- ALDOB (aldolase, fructose-bisphosphate B)
- IGHM (immunoglobulin heavy constant mu)
- ATP13A1 (ATPase 13A1)
- PTK2B (protein tyrosine kinase 2 beta)
- ALDH18A1 (aldehyde dehydrogenase 18 family member A1)
- USP14 (ubiquitin specific peptidase 14)
- METTL4 (methyltransferase 4, N6-adenosine)
- ZNF586 (zinc finger protein 586)
- ERGIC3 (ERGIC and golgi 3)
- XPNPEP2 (X-prolyl aminopeptidase 2)
- EP300 (EP300 lysine acetyltransferase)
- BICD2 (BICD cargo adaptor 2)
- BNC2 (basonuclin zinc finger protein 2)
- CCR3 (C-C motif chemokine receptor 3)
- MBNL2 (muscleblind like splicing regulator 2)
- ALDH3A2 (aldehyde dehydrogenase 3 family member A2)
- B9D2 (B9 domain containing 2)
- ANKRD12 (ankyrin repeat domain 12)
- TMEM109 (transmembrane protein 109)
- KIF18B (kinesin family member 18B)
- RPAP1 (RNA polymerase II associated protein 1)
- NOC2L (NOC2 like nucleolar associated transcriptional repressor)
- SH3BP5 (SH3 domain binding protein 5)
- DKFZP434A062 (uncharacterized LOC26102)
- WASHC3 (WASH complex subunit 3)
- PPP2R5D (protein phosphatase 2 regulatory subunit B'delta)
- TMEM267 (transmembrane protein 267)
- NALF2 (NALCN channel auxiliary factor 2)
- CAPRIN1 (cell cycle associated protein 1)
- DCAF11 (DDB1 and CUL4 associated factor 11)
- CASKIN2 (CASK interacting protein 2)
- TMEM258 (transmembrane protein 258)
- DICER1 (dicer 1, ribonuclease III)
- ACAA2 (acetyl-CoA acyltransferase 2)
- KCND3 (potassium voltage-gated channel subfamily D member 3)
- ATXN10 (ataxin 10)
- AGRN (agrin)

Down-regulated or lower (21):
- ARID3B (AT-rich interaction domain 3B)
- ARID5B (AT-rich interaction domain 5B)
- ATP5PO (ATP synthase peripheral stalk subunit OSCP)
- ATP6V0E1 (ATPase H+ transporting V0 subunit e1)
- BGN (biglycan)
- CASP6 (caspase 6)
- CCHCR1 (coiled-coil alpha-helical rod protein 1)
- COX5A (cytochrome c oxidase subunit 5A)
- DDX3Y (DEAD-box helicase 3 Y-linked)
- EMC8 (ER membrane protein complex subunit 8)
- ETV1 (ETS variant transcription factor 1)
- GABRA4 (gamma-aminobutyric acid type A receptor subunit alpha4)
- IGFALS (insulin like growth factor binding protein acid labile subunit)
- LRPAP1 (LDL receptor related protein associated protein 1)
- MPP3 (MAGUK p55 scaffold protein 3)
- NHLRC2 (NHL repeat containing 2)
- PDE4DIP (phosphodiesterase 4D interacting protein)
- PMS2P3 (PMS1 homolog 2, mismatch repair system component pseudogene 3)
- PTPRF (protein tyrosine phosphatase receptor type F)
- ZNF821 (zinc finger protein 821)
- ZNF862 (zinc finger protein 862)
